Gene set: BRD-K07303502_Arachidonyl trifluoro-methyl ketone_SW480_6.0_h_80.0_um
Species: Homo sapiens
Database: Harmonizome dataset LINCS L1000 CMAP Signatures of Differentially Expressed Genes for Small Molecules
Set type: small molecule perturbation
Association: gene-small molecule associations by differential expression of gene following small molecule perturbation
Measurement: gene expression by L1000 assay

Increased expression (70):
1060P11.3 AKR1C1 AKR1C2 ATF3 ATF4 BAG3 BZW2 CALCA CCN1 CCN2 CKS2 CLIC4 COL1A1 COL3A1 CSRP1 CXCL13 CXCL8 DDIT3 DDIT4 DNAJB1 DUSP1 EGR1 EIF5 FABP7 FCGR3B
FKBP14 FN1 FOS FOSB GADD45A GADD45B GARS1 HBB HBD HERPUD1 HMGCS1 HMOX1 HSPA1A HSPA6 IFI27 IFRD1 ITM2C LIMCH1 MAFB MAP7 ME1 NFIL3 NNMT NR4A1 OSER1
PECR PMP22 PPP1R15A RND3 RPL38 S100B S100P SCD SLC20A1 SPON2 STAT1 SYBU TGFBI TIMP3 TMEM41B TRIB3 TRIM2 UGT8 ZFP36 ZW10

Decreased expression (54):
ADI1, ALDOB, AOX1, AP2B1, ARL4C, AUTS2, BMP4, C7, CCL5, CES2, CHST15, CRYBG1, CXCR4, DKK3, ENC1, ERAP2, F2R, F5, FEZ1, FHL1, G0S2, GALNT11, HDGFL3, HPD, IKZF1,
JAG1, NFIB, NMU, NOX4, NR2F1, NT5E, PBX3, PEG10, PEG3, PSMD2, PTGER4, PTGIS, RBP4, RNF144A, SFRP1, SLC35F2, SOX4, SOX9, SRC, STAR, TFF1, TFPI2, TGFBR3, THAP11, TMEM158,
TNFSF10, VCAN, VNN1, ZNF586
